Organism: Homo sapiens
Source: Enrichr library LINCS L1000 Chem Pert
Set type: genes differentially expressed after treatment with a drug or compound
Resource: https://clue.io/

Up-regulated or higher (57):
- VCAN (versican)
- DHCR24 (24-dehydrocholesterol reductase)
- HMGCS2 (3-hydroxy-3-methylglutaryl-CoA synthase 2)
- TXNIP (thioredoxin interacting protein)
- BICC1 (BicC family RNA binding protein 1)
- LDOC1 (LDOC1 regulator of NFKB signaling)
- BHLHE41 (basic helix-loop-helix family member e41)
- PIP (prolactin induced protein)
- C3 (complement C3)
- RAB29 (RAB29, member RAS oncogene family)
- MAGEA3 (MAGE family member A3)
- SERPINE2 (serpin family E member 2)
- TM4SF1 (transmembrane 4 L six family member 1)
- SLC30A1 (solute carrier family 30 member 1)
- PDE2A (phosphodiesterase 2A)
- TTC3 (tetratricopeptide repeat domain 3)
- FGB (fibrinogen beta chain)
- HOOK2 (hook microtubule tethering protein 2)
- LOX (lysyl oxidase)
- OPTN (optineurin)
- SERINC3 (serine incorporator 3)
- FGA (fibrinogen alpha chain)
- LBH (LBH regulator of Wnt signaling pathway)
- RAP2A (RAP2A, member of RAS oncogene family)
- CP (ceruloplasmin)
- AZGP1 (alpha-2-glycoprotein 1, zinc-binding)
- FOLR1 (folate receptor alpha)
- ISG15 (ISG15 ubiquitin like modifier)
- AKR1C2 (aldo-keto reductase family 1 member C2)
- CFB (complement factor B)
- MMD (monocyte to macrophage differentiation associated)
- RBKS (ribokinase)
- WIPI1 (WD repeat domain, phosphoinositide interacting 1)
- ST6GALNAC5 (ST6 N-acetylgalactosaminide alpha-2,6-sialyltransferase 5)
- BMP2 (bone morphogenetic protein 2)
- MTSS1 (MTSS I-BAR domain containing 1)
- ANXA4 (annexin A4)
- SLC1A1 (solute carrier family 1 member 1)
- AKR1C1 (aldo-keto reductase family 1 member C1)
- GPX3 (glutathione peroxidase 3)
- BEX1 (brain expressed X-linked 1)
- NNMT (nicotinamide N-methyltransferase)
- ITGA3 (integrin subunit alpha 3)
- HP (haptoglobin)
- FLRT3 (fibronectin leucine rich transmembrane protein 3)
- TSC22D1 (TSC22 domain family member 1)
- SYBU (syntabulin)
- KYNU (kynureninase)
- CD44 (CD44 molecule (IN blood group))
- PAM (peptidylglycine alpha-amidating monooxygenase)
- YPEL5 (yippee like 5)
- FGG (fibrinogen gamma chain)
- MAGEA6 (MAGE family member A6)
- MAOA (monoamine oxidase A)
- FABP4 (fatty acid binding protein 4)
- ASS1 (argininosuccinate synthase 1)
- DDX17 (DEAD-box helicase 17)

Down-regulated or lower (73):
- ANP32E (acidic nuclear phosphoprotein 32 family member E)
- ARL6IP1 (ARL6 interacting reticulophagy regulator 1)
- ASPM (assembly factor for spindle microtubules)
- AURKA (aurora kinase A)
- AURKB (aurora kinase B)
- BIRC5 (baculoviral IAP repeat containing 5)
- BUB1 (BUB1 mitotic checkpoint serine/threonine kinase)
- CCNA2 (cyclin A2)
- CCNB1 (cyclin B1)
- CCNF (cyclin F)
- CCP110 (centriolar coiled-coil protein 110)
- CDC20 (cell division cycle 20)
- CDC25A (cell division cycle 25A)
- CDCA3 (cell division cycle associated 3)
- CDK1 (cyclin dependent kinase 1)
- CDKN3 (cyclin dependent kinase inhibitor 3)
- CENPA (centromere protein A)
- CENPE (centromere protein E)
- CENPF (centromere protein F)
- CENPU (centromere protein U)
- CEP55 (centrosomal protein 55)
- CKS2 (CDC28 protein kinase regulatory subunit 2)
- DBF4 (DBF4-CDC7 kinase regulatory subunit)
- DLGAP5 (DLG associated protein 5)
- ENPP2 (ectonucleotide pyrophosphatase/phosphodiesterase 2)
- EZH2 (enhancer of zeste 2 polycomb repressive complex 2 subunit)
- FEN1 (flap structure-specific endonuclease 1)
- FOXM1 (forkhead box M1)
- GINS2 (GINS complex subunit 2)
- GTSE1 (G2 and S-phase expressed 1)
- H2AX (H2A.X variant histone)
- H2AZ2 (H2A.Z variant histone 2)
- HELLS (helicase, lymphoid specific)
- HMGB2 (high mobility group box 2)
- HNRNPM (heterogeneous nuclear ribonucleoprotein M)
- HSPA2 (heat shock protein family A (Hsp70) member 2)
- IL13RA2 (interleukin 13 receptor subunit alpha 2)
- IL1R2 (interleukin 1 receptor type 2)
- KIF11 (kinesin family member 11)
- KIF14 (kinesin family member 14)
- KIF18B (kinesin family member 18B)
- KIF20A (kinesin family member 20A)
- KIF4A (kinesin family member 4A)
- LMNB1 (lamin B1)
- LSM5 (LSM5 homolog, U6 small nuclear RNA and mRNA degradation associated)
- MAD2L1 (mitotic arrest deficient 2 like 1)
- MCM10 (minichromosome maintenance 10 replication initiation factor)
- MELK (maternal embryonic leucine zipper kinase)
- MKI67 (marker of proliferation Ki-67)
- MYBL2 (MYB proto-oncogene like 2)
- NCAPG (non-SMC condensin I complex subunit G)
- NCAPG2 (non-SMC condensin II complex subunit G2)
- NDC80 (NDC80 kinetochore complex component)
- NEK2 (NIMA related kinase 2)
- NUSAP1 (nucleolar and spindle associated protein 1)
- OIP5 (Opa interacting protein 5)
- PBK (PDZ binding kinase)
- PLK1 (polo like kinase 1)
- POLE2 (DNA polymerase epsilon 2, accessory subunit)
- PPP2R3C (protein phosphatase 2 regulatory subunit B''gamma)
- PRC1 (protein regulator of cytokinesis 1)
- PTTG1 (PTTG1 regulator of sister chromatid separation, securin)
- RFC2 (replication factor C subunit 2)
- RRM1 (ribonucleotide reductase catalytic subunit M1)
- RRM2 (ribonucleotide reductase regulatory subunit M2)
- SPAG5 (sperm associated antigen 5)
- STMN1 (stathmin 1)
- TACC3 (transforming acidic coiled-coil containing protein 3)
- TMPO (thymopoietin)
- TPX2 (TPX2 microtubule nucleation factor)
- UBE2C (ubiquitin conjugating enzyme E2 C)
- UBE2S (ubiquitin conjugating enzyme E2 S)
- YKT6 (YKT6 vesicular SNARE protein)

Set: LJP006 A549 24H-palbociclib-3.33
